Organism: Homo sapiens
Source: Enrichr library LINCS L1000 Chem Pert Consensus Sigs
Set type: genes differentially expressed after treatment with a drug or compound
Resource: https://maayanlab.cloud/sigcom-lincs/#/Download

Up-regulated or higher (244):
A2M, ABCC4, ABCC5, ACADVL, AEBP1, AKAP1, ALDH1A1, ALDH9A1, ANKRD11, APOB, APOC1, ARFGAP3, ARG2, ARHGEF10, ARL4A, ARNT2, ATP1A1, ATP2A3, AZGP1, BRD4, BTBD3, C2CD5, CA12, CANT1, CCL5,
CCNB2, CD38, CD40, CDK14, CDK17, CDKN1B, CFDP1, CHMP4A, CHN2, CHRNA3, CHST15, CHST2, CIAO3, CITED1, CKAP4, CLGN, COBL, COCH, COL3A1, COL9A2, CPS1, CPVL, CSGALNACT1, CUTA, CYP1B1,
DCLK1, DDIT4, DEGS1, DHRS3, DIPK1A, DNAAF5, DNAJA3, DNAJC12, DNM1L, DUSP6, ECPAS, EIF2S3, EIF3B, EIF5, EIF5B, EPCAM, EPHX2, ERAP1, ERBB2, ETNK1, FAHD2A, FAM110B, FARP1, FKBP11, FMOD,
FTH1, FXYD2, FZD10, GALNT7, GANAB, GCC2, GDF15, GLG1, GNA11, GOLGA8A, GPATCH8, GPD1L, GPRC5B, GPX2, GSAP, GSDME, GSTM3, GTPBP1, GUSB, HBZ, HECA, HLA-DOB, HLA-DQA1, HNMT, HNRNPA1,
HOXA10, HPS4, HSD17B2, HYOU1, ICAM2, ID1, IDO1, IGFBP1, IGFBP5, IGSF3, IL1R1, ISLR, ITPR3, JCHAIN, KAT6A, KCNH2, KIAA0753, KIF13B, KIF20A, KRAS, KRT20, LAMB1, LEF1, LONP1, LRIG1,
LRP4, LTF, LUM, LY75, LYZ, MACROD1, MAGEA3, MAGEA6, MAN1C1, MAOA, MAOB, MGP, MME, MPPED2, MRPS2, MSMB, MTHFD2, MTUS1, NDN, NELL2, NEO1, NINL, NIPSNAP2, NME3, NTRK2,
NUCKS1, NUDT11, NUPR1, OGFOD3, OSBPL10, PBX1, PBX3, PCBP2, PCGF2, PCP4, PCSK5, PDE10A, PDE1A, PDE2A, PDLIM4, PENK, PGAP3, PHGDH, PIP, PLAAT4, PLPP3, POLR3E, POU2AF1, PPFIBP2, PPIB,
PPOX, PRAME, PRKAR2B, PRSS21, PSD3, PTCH1, RAB29, RAG1, RCBTB1, REEP1, ROBO1, RPS4Y1, RPS6KA5, RTN1, SCGB1D2, SCGB2A2, SCRN1, SCUBE2, SDF2L1, SEC14L1, SEC62, SEMA3F, SF3A1, SHMT2, SINHCAF,
SLC16A1, SLC26A2, SLC2A10, SLC6A8, SLC7A8, SOCS1, SOD2, SOX9, SPOCK1, SRRM2, SRSF11, STAR, STEAP3, STK39, SYNM, TBC1D9, TBL1X, TESC, TF, TFF3, TGDS, TGM2, THOC2, TIMM9, TLE4,
TM4SF4, TM9SF3, TMSB15A, TMT1A, TMX4, TPD52, TPP1, TRIB3, TSC22D1, UBQLN2, UPF3A, VAT1, VCAM1, VEGFA, VPS13C, VPS37C, WDR13, WTAP, ZHX2

Down-regulated or lower (244):
ABHD5, ABLIM1, ACTR2, ADCY7, ADK, AHNAK2, AHR, AKR1C3, ALDH3B1, AMOTL2, ANGPT1, ANXA1, AP1S1, AP1S2, AP3S1, ARL6IP5, ARPC5, ASCL1, ATP5F1C, ATP6V1B1, ATP6V1B2, ATP6V1D, B3GNT2, BBOX1, BST1,
BTG3, CALHM2, CAPZB, CASP1, CAV1, CBX1, CCNB1, CCND2, CD14, CD9, CD99, CDC123, CDC42EP3, CDCA4, CDH2, CDKN3, CEACAM6, CHEK1, CKS2, CLIC5, CLU, COPS7A, CORO1A, CORO1C, CRABP2,
CRYAB, CST6, CUX2, CX3CR1, CXCL13, CYB5A, CYP4B1, DAPK1, DCUN1D4, DEFB1, DIAPH1, DKK1, DNTT, DOK5, DPYSL2, DSE, DUSP10, EGR3, ELAVL1, ELL2, EMP1, ENC1, ENO1, ENSA, EPHB2,
EPHX1, F2R, F2RL1, FABP7, FASTKD5, FCN1, FERMT2, FGFBP1, FLG, FN1, FOLR1, FST, GADD45B, GASK1B, GATA6, GDI2, GJA1, GLIPR1, GPRC5A, GPX1, HACD1, HACD2, HIGD1A, HIP1, HLA-B,
HMGCS1, HOPX, HPCAL1, HSD17B11, HSPA14, HSPA8, IDI1, IFI16, IFI27, IFI44, IFI44L, IFIT1, IFIT2, IFIT3, IFIT5, IFITM1, IL18, IL1RN, IL6R, IRF7, IRX5, ISG15, ITGAE, ITGB1BP1, JPT1,
KLF10, KLK10, KLK11, KLK6, KLK7, KLK8, KPNA2, KRT6A, KRT81, LAPTM4B, LAT2, LCN2, LGALS1, LGALS3, LIPA, LSM5, LSP1, LXN, LY6D, LY86, MAL, MDFIC, ME1, MICAL2, MSRB2,
MT1E, MT1HL1, MUC1, MUC16, MX1, MXRA7, MYCN, MYL12B, MYOF, NDUFB3, NEBL, NIP7, NOTCH1, NPR3, NPTX2, NSDHL, NUSAP1, OAS1, OLFML2A, P2RX5, P4HTM, PCLAF, PDZK1, PEA15, PEG10,
PFKP, PGAM1, PGK1, PKM, PLA2G15, PPL, PRPF18, PSTPIP2, RAB11FIP1, RAB1A, RCBTB2, REEP5, RFTN1, RPS5, S100A10, S100A11, S100A2, S100A9, SAMD9, SCEL, SCG5, SELENOT, SEMA4D, SERPINB2, SERPINB7,
SHCBP1, SHOX2, SLC35G2, SLC7A6, SMAD7, SMAGP, SNAP25, SNX11, SOCS6, SPON1, SSBP2, SST, STX1A, SUMO1, SVIL, TAGLN2, TEX10, TFPI2, TGFB2, THBS1, TIMP3, TLR4, TM4SF1, TMEM14A, TMEM14B,
TMOD3, TNNT1, TNS3, TOX, TP53I3, TPM4, TRAM1, TRIM22, TUBA4A, TYROBP, UBE2S, UGCG, USP46, WT1, YIPF5, YME1L1, ZMYND11, ZNF185, ZNF586

Gene list: Methoxychlor
